K562 MARAVIROC 100NM 24H
Homo sapiens, Enrichr library Sciplex Drug Perturbation Signatures 2025

Set type: genes differentially expressed after treatment with a drug or compound
Resource: https://jaspar.elixir.no/

Up-regulated or higher (498):
AARS1, AATF, ABI1, ABL2, ABO, ACER3, ACO2, ACSM3, ACTN4, ADAM10, ADAM17, ADAMTSL4, ADD3, ADGRV1, AFDN, AFG1L, AFG2A, AGAP1, AIMP2, AK2, ALDH1A2, ALS2, ANAPC16, ANK3, ANKLE2,
ANKRD11, ANKRD26, ANKRD52, ANP32B, AP1G1, AQR, ARF1, ARHGAP18, ARHGAP24, ARID1B, ARID3A, ARIH1, ASCC2, ASH1L, ATP6V0E1, ATXN7L1, BAZ1A, BAZ1B, BCAP31, BCL2L1, BCL2L13, BDP1, BHLHE40, BICD1, BRAF,
BRCA1, BRD3, BRD7, BSDC1, BSG, CALN1, CALU, CANX, CAP1, CAPZA2, CAPZB, CARD11, CAVIN1, CBFB, CCDC14, CCNT2, CCT5, CD164, CD47, CDC123, CDC23, CDC45, CDCP1, CDK1, CDK5RAP2,
CDKAL1, CENPB, CENPF, CEP170, CEP95, CHCHD3, CHORDC1, CIP2A, CLIC1, CLIC4, CLNS1A, CMBL, CMC4, CMSS1, CNST, COG4, COP1, COPE, COPG2, CREBRF, CSTF3, CTDSPL, CTSC, CUL3, CYB5R3,
CYBA, CYTH1, DAPK2, DARS1, DCAF17, DCUN1D2, DDIT4, DENND1B, DENND5A, DGLUCY, DIDO1, DNAH8, DNMT1, DOCK8, DR1, DRC8, DSCAM, DYNC2I1, DYRK1A, E2F7, EEF2, EGLN3, EIF3B, EIF3H, EIF4E,
EIF5B, ELF2, ELL2, ENOSF1, ENPP3, ENSA, EPC1, EPC2, EPS15, ERBIN, ESPL1, EYA3, EZH2, FAM174B, FBXO42, FER, FGF13, FKBP14, FLNB, FLVCR1, FNBP1, FNBP4, FNDC3B, FNIP1, FOXK1,
FSCN1, FTH1, FTL, FYB1, FYCO1, GABRG3, GALK2, GALNT10, GAPVD1, GIGYF2, GLG1, GMEB1, GOLGA3, GPR107, GRB10, HADHA, HDLBP, HEATR5B, HECTD4, HEPH, HERC1, HIVEP1, HNRNPH1, HNRNPR, HNRNPU,
HOOK3, HSP90AB1, HSPA4, HSPD1, IGF1, IGF2BP2, IGF2R, IKZF1, IL6ST, IMMP2L, INIP, INTS7, IREB2, IST1, ITGB1, ITPR1, IWS1, KDM3A, KDM4B, KDM5B, KHSRP, KIF13A, KIF2A, KIF5B, KIFBP,
KLHL20, KMT2C, KNTC1, KPNA6, L2HGDH, LARP1, LARP7, LARS1, LCORL, LDAH, LIN54, LRIG2, LRPPRC, MACROH2A1, MAGOHB, MANBA, MAP2K5, MAP3K5, MARCHF3, MARK3, MBNL1, MBNL2, MCM3AP, MCM5, MDM4,
MED13, MED13L, MED25, METAP1D, METTL5, MFAP3, MIMS2, MKLN1, MLLT10, MON2, MPRIP, MRPS18B, MRTO4, MUSK, MYL12A, MYO19, MYO9A, NAF1, NAV1, NBAS, NCKAP1, NEMF, NF1, NFKB1, NIBAN1,
NIPBL, NMU, NOP14, NR2C2, NRM, NSD3, NUDCD3, NUDT3, NUP205, NUP35, NUP62, OGA, OGT, ORC6, OSBPL6, OSBPL9, P4HB, PANK2, PARG, PARN, PARP1, PATL1, PBRM1, PCDH9, PEX14,
PFKFB4, PHB2, PHIP, PHLPP1, PIBF1, PIGB, PIGL, PIGU, PIK3C2A, PIK3CB, PITPNB, PKP4, PLAGL1, PLAUR, PLCL1, PLEC, PLEKHA2, PLIN3, PMEPA1, PMM2, PNPT1, POLE, POLK, POTEF, POU6F2,
PPIG, PPIL2, PPP1R12B, PPP2R2A, PPP5C, PRKCB, PRP4K, PRPS2, PSMB2, PSME4, PTGES3, PTP4A2, PTPRC, PTRH2, PUDP, PUM2, QKI, QRICH1, QTMAN, RAB14, RAB1A, RAB28, RAB3GAP1, RAB5A, RAB8B,
RACGAP1, RAD17, RAD52, RAPGEF2, RB1CC1, RBM3, RBM41, REV3L, RHOBTB3, RNASEH1, RNASET2, RNF138, RNF24, RNMT, RNPS1, RPL14, RPL15, RPL23, RPL3, RPL35A, RPL37A, RPL5, RPRD2, RPS5, RRM1,
RTN3, RTN4, SACS, SATB2, SDHB, SDHC, SEC11A, SEC31A, SENP6, SEPTIN11, SERBP1, SERPINA2, SETD5, SFPQ, SHMT2, SIK3, SIMC1, SIPA1L1, SLC11A2, SLC25A16, SLC38A2, SLC38A5, SLC39A3, SLC39A9, SLC5A6,
SMC6, SMG6, SNRNP70, SNX29, SNX9, SON, SOS1, SOX12, SP3, SPAG9, SPG11, SPIRE1, SPPL2A, SPTBN1, SQSTM1, SRRM1, SRSF11, SS18L2, SSBP3, SSR3, ST7L, ST8SIA6, STAT5B, STIM1, STMN1,
STON2, STX8, STXBP5, SUB1, SUPT3H, SUPT5H, TACC1, TAF15, TAGLN2, TAPBP, TCF12, TES, TESK2, TET1, TEX15, TFDP2, TGFBRAP1, THADA, THRAP3, TLN1, TMBIM6, TMCO1, TMEM116, TMEM117, TMEM120B,
TMEM168, TMEM181, TMEM38B, TMEM87B, TMOD3, TMX1, TNFRSF1B, TNKS2, TNPO3, TOR1AIP1, TPM4, TRAK1, TRPM7, TRPS1, TSG101, TTC21B, TULP4, TUSC3, TUT4, TXLNG, TXNDC11, TXNDC12, UBAP2, UBE2D2, UBE2L3,
UBR2, UBR4, UBXN2A, UBXN4, UNK, UPF2, UQCC1, UQCRH, USO1, USP20, USP34, VAPA, VCP, VEPH1, VIM, VPS8, VWA8, WDPCP, WDR41, WDR43, WDR70, WSB1, WTAP, WWOX, XPO1,
XPO5, XRCC5, YWHAQ, ZBTB20, ZBTB7A, ZC3H18, ZCCHC7, ZFAND6, ZFP91, ZFPM2, ZFYVE28, ZKSCAN1, ZMYM4, ZNF143, ZNF217, ZNF451, ZNF638, ZNF644, ZNF655, ZNF791, ZNF891, ZSWIM6, ZZEF1

Down-regulated or lower (500):
DSTYK, ASPM, NR2C1, GLYR1, URB1, SUGP2, PCSK7, RPL34, MINDY2, IGF2BP3, SBNO2, USP54, TNKS, FBH1, GNPAT, MOB1B, JAK2, TRAPPC3, PARP4, FCHO2, ABCC5, CMIP, SLC39A6, FBXL17, NSUN2,
BMAL2, RAB3GAP2, NCOA4, NR6A1, CDK13, HIP1, ATP11C, MAP2K2, ZDHHC14, EVI5, NALF1, JARID2, DAPK1, GNGT1, BRIP1, CCT3, SSRP1, RAD18, HYCC1, LCOR, MACO1, KTN1, EVL, ATP11A, SPATA17,
DHX9, ACSL4, NUP210, RERE, ZNF611, DEPDC1B, PPP1CB, MYO1E, PACS1, TPM3, UCK2, DIP2B, MTFR1, TNIK, SYNJ2, DTNBP1, RASA2, LIMS1, ABCC4, MYH9, TMEM184B, VPS13D, ATP2A2, RPN1, PCNP,
DIP2A, PTPN2, ATRX, OSBPL3, VTI1A, SDC3, LTBP1, ECE1, RIPOR3, AK1, ANO10, CPED1, SLC38A7, MTOR, RPS20, RFWD3, POLR2L, GBE1, ACBD6, KRT19, CBFA2T3, RNF170, PFKFB3, PDE4DIP, TASOR2,
GRAP2, RABGGTB, CCDC57, SRPK2, NSMCE2, CCDC91, RSU1, STX6, HELZ, RNF216, GSTP1, CLSTN1, SLC35F5, ACAP2, VPS13C, JMJD1C, CERT1, GAPDH, PCM1, SND1, MYH10, TMEM63B, AVL9, PSMD1, NUDC,
GPSM2, NFATC3, ANXA7, NUMB, ELOVL5, RPL18, VPS53, PFN1, SOD1, RAD23A, ZNF785, GRAMD1A, COG5, MPHOSPH10, ACACA, MTF2, RPS19, HNRNPC, ING5, USP32, RPS16, SLC2A1, TOMM20, ANKS1A, ASF1B,
AP3B1, TUBA1C, GTF2E2, PHF14, ITCH, CPEB1, ARPC1B, RPS9, PSMB1, ZNF318, CDK17, DHDDS, METAP1, RPS15, TOP3A, PPM1B, SENP1, TFR2, ARHGAP11B, CWF19L2, DLGAP3, RHEB, FRRS1, DGCR8, SAE1,
FAM171A1, STRN3, PUM1, ANKIB1, NAP1L1, ATP5MC2, PPP2R5C, FBXO17, FTO, FXR1, BAZ2A, PDSS2, TNRC6B, MAP2K4, YES1, CLSPN, PRNP, SNX25, PCBP2, NCOR1, ZNF175, GPATCH8, NCOR2, KDM2A, PEAK1,
ATF7IP, FAM184A, TBCD, SLC20A1, CEP350, EPB41, CENPN, PRKAA1, SF3A3, GPHRA, MRPS27, DDI2, ZBTB44, TET3, NAA25, HNRNPF, FBXL13, CAPN7, TNPO2, RBM19, RAP1B, PRC1, MTDH, FHIT, IPO11,
MDM2, PIF1, RPRD1B, SLC6A6, LASP1, TMEM131L, GRB2, ZEB2, ARID2, RPL12, PDE3B, TCOF1, TIMELESS, TAF1B, YARS1, TICRR, GOSR1, ANKRD28, RPLP1, CASS4, ZDHHC17, NOL4L, RAB7A, ACYP2, NUP58,
EIF1, CLCN7, R3HDM1, ARHGAP21, GART, CRKL, MEIS2, LDLR, VCL, PPP1R9B, NRF1, ZC3H3, USP14, HDGFL3, CRTC3, ANXA2, LETMD1, APLP2, POFUT1, ZMYM2, AGO3, ST3GAL3, RPL8, NFAT5, KRT18,
RPTOR, CD2AP, RPS6KC1, NETO2, CNOT1, LARGE1, ZKSCAN5, SLC20A2, ETFA, RPL7A, ETV6, ADGRE2, WDR44, GSK3B, SPATS2, ATP5PB, SMCHD1, ACOX1, SEC14L1, MYO1D, PRRC2C, NOL9, SEMA3A, LRCH1, MLXIP,
OIP5, AGPAT4, ELAPOR2, FAM168A, PPP4R3B, SHPRH, CCDC6, MEIS1, NUP133, NIPA1, NUP43, SCAP, BACH2, STK4, SCARB1, COA1, LYN, XRCC2, CDK6, TRMU, RPL28, HBG2, UBE2O, PSMA1, GGA3,
MIDEAS, FLNC, UBE3A, SINHCAF, PDE4D, CREB1, ATAD3A, RBM10, SNRPD2, TBL1X, MGST3, AFF4, BAIAP2L1, CASK, ILF3, SLC44A5, SPRED2, ZMYM5, CFAP161, PPP2R5A, RETREG3, PRKCA, RPS3, RPS18, ITGA2B,
KIF1B, POLA1, UBE3D, WDR59, MTCL1, PTK2, FAM193A, MAML2, RSRC1, FLNA, ATP6V0A1, MMADHC, SLC9A1, FBXL20, KATNA1, RNF168, GLS2, EXT1, PPA1, MFSD2B, CNKSR3, MBD4, UGGT2, CENPP, EGFL7,
NRDC, SSBP1, CUX1, ATP13A3, SLC22A4, CSNK2A2, RAB31, PHACTR4, CTDSPL2, PTPN7, ZNF609, ZBTB38, GPBP1L1, GATAD2B, PSPC1, NCOA3, TMEM131, IQSEC1, CERS6, TSC22D2, RFX3, SLC6A8, TRAPPC8, PPIP5K2, RPL23A,
CLIP2, CENATAC, CDC42SE2, GOT2, PDIA3, PRKCI, RBMX, SLC12A6, UQCRC2, MEF2C, GMPR, CHD6, USP25, RCSD1, VRK1, H2BC8, PDE8A, TEAD1, RNASE1, SLC30A9, ZFR, RUSF1, CYFIP1, NGLY1, SRFBP1,
DNM1L, GNB1, PLD3, GULP1, MRPS25, SLC25A42, BCR, ELOVL6, POLR3G, DDX42, TENM1, TMEM39B, TFRC, FAR1, TBC1D23, SCAMP1, TRIM33, RELN, RB1, GUSB, LYRM4, DCAF6, SPPL3, CNTNAP2, SUPT6H,
ST6GAL1, HMBOX1, SETX, PMPCA, TBC1D5, SLC25A21, GSPT1, FDPS, DIAPH1, NOM1, ZNF292, UBL4A, ADGRE5, TRAPPC10, TUBB, BMPR2, CHST11, ABL1, TMEM245, MAP4K4, NAA50, CTBP2, YWHAB, MTA3, VWDE,
ELOF1, LRP12, NPRL3, SAMD4A, GTF2H1, RORA, RBPJ, MAP4K5, KCNMB3, CLTA, NOC2L, PI4KB, UBR1, RPL10A, VOPP1, ERI1, ABHD3, BPTF, ROCK2, VPS13A, FANCI, PARD3, CBFA2T2, SMARCC1, MIA3
